Organism: Homo sapiens
Source: Enrichr library LINCS L1000 Chem Pert
Set type: genes differentially expressed after treatment with a drug or compound
Resource: https://clue.io/

Up-regulated or higher (70):
- MELK (maternal embryonic leucine zipper kinase)
- ZNF593 (zinc finger protein 593)
- IGHM (immunoglobulin heavy constant mu)
- FLT1 (fms related receptor tyrosine kinase 1)
- FAM30A (family with sequence similarity 30 member A)
- NPM1 (nucleophosmin 1)
- DCTN5 (dynactin subunit 5)
- PBX1 (PBX homeobox 1)
- APOE (apolipoprotein E)
- APEH (acylaminoacyl-peptide hydrolase)
- GFAP (glial fibrillary acidic protein)
- GOLGA1 (golgin A1)
- UCP3 (uncoupling protein 3)
- TIPARP (TCDD inducible poly(ADP-ribose) polymerase)
- MEIS3P1 (Meis homeobox 3 pseudogene 1)
- CHRNA9 (cholinergic receptor nicotinic alpha 9 subunit)
- KRT31 (keratin 31)
- PLP2 (proteolipid protein 2)
- CD68 (CD68 molecule)
- ZSCAN12 (zinc finger and SCAN domain containing 12)
- NBR1 (NBR1 autophagy cargo receptor)
- RRP1B (ribosomal RNA processing 1B)
- MAP3K4 (mitogen-activated protein kinase kinase kinase 4)
- HNRNPH2 (heterogeneous nuclear ribonucleoprotein H2)
- PTPRC (protein tyrosine phosphatase receptor type C)
- GPD2 (glycerol-3-phosphate dehydrogenase 2)
- MTMR7 (myotubularin related protein 7)
- HUS1 (HUS1 checkpoint clamp component)
- GALC (galactosylceramidase)
- ZYX (zyxin)
- RETREG2 (reticulophagy regulator family member 2)
- NCR3 (natural cytotoxicity triggering receptor 3)
- CIB2 (calcium and integrin binding family member 2)
- PROS1 (protein S)
- DPT (dermatopontin)
- OPRM1 (opioid receptor mu 1)
- HUNK (hormonally up-regulated Neu-associated kinase)
- ATP5PF (ATP synthase peripheral stalk subunit F6)
- HADHA (hydroxyacyl-CoA dehydrogenase trifunctional multienzyme complex subunit alpha)
- CHRD (chordin)
- MAP2K2 (mitogen-activated protein kinase kinase 2)
- CLEC16A (C-type lectin domain containing 16A)
- CBFA2T2 (CBFA2/RUNX1 partner transcriptional co-repressor 2)
- ATXN10 (ataxin 10)
- NPBWR2 (neuropeptides B and W receptor 2)
- HSPH1 (heat shock protein family H (Hsp110) member 1)
- GSTM1 (glutathione S-transferase mu 1)
- PLS1 (plastin 1)
- DICER1 (dicer 1, ribonuclease III)
- BTF3P11 (basic transcription factor 3 pseudogene 11)
- BID (BH3 interacting domain death agonist)
- PPARG (peroxisome proliferator activated receptor gamma)
- GRK6 (G protein-coupled receptor kinase 6)
- USP22 (ubiquitin specific peptidase 22)
- CDK10 (cyclin dependent kinase 10)
- ACKR4 (atypical chemokine receptor 4)
- RSU1 (Ras suppressor protein 1)
- AAK1 (AP2 associated kinase 1)
- HERC6 (HECT and RLD domain containing E3 ubiquitin protein ligase family member 6)
- COPS8 (COP9 signalosome subunit 8)
- COPS7B (COP9 signalosome subunit 7B)
- HTR3A (5-hydroxytryptamine receptor 3A)
- PSMA7 (proteasome 20S subunit alpha 7)
- KDM3A (lysine demethylase 3A)
- IDH3G (isocitrate dehydrogenase (NAD(+)) 3 non-catalytic subunit gamma)
- PMEPA1 (prostate transmembrane protein, androgen induced 1)
- BBIP1 (BBSome interacting protein 1)
- SLC26A1 (solute carrier family 26 member 1)
- FOXM1 (forkhead box M1)
- TBC1D1 (TBC1 domain family member 1)

Down-regulated or lower (116):
AASDHPPT, ADAM28, ADCY2, ADH5, ADM, AGPAT1, AKAP13, AKT3, AKTIP, ALX3, APBB2, APOBR, ARHGAP25, ARHGAP33, ARL3, ASB9, ASPN, ATP2C1, ATP6V0E1, ATP9A, ATXN7L1, AUP1, BCR, BHLHE40, BIRC3,
C1QBP, C2CD2, CACNA2D2, CADM4, CALY, CASP3, CCNB1, CD7, CDK12, CENPE, CEP85, CLEC7A, CNTFR, COMT, CPNE6, CROCC, CSPG5, CXCR4, CYB5B, CYLD, DCAF8, DKK3, DLG3, DMAC2L, DPY19L2P2,
DUX1, EIF3M, EIF4A1, EIF5A, EML3, EPHB1, EYA2, FAM149B1, FAM153A, FAM162A, FDFT1, FGA, FGFR2, FOXF1, FOXI1, FTSJ1, FUBP1, GABRR2, GHITM, GNPDA1, GPRASP3, GUF1, GYS1, HBB, HCN2,
HFE, HLA-DMA, IGF2R, IGFALS, IL4R, ILK, INVS, JMJD6, KDSR, KLHL21, KNOP1, LINC01565, LYRM1, MAGOHB, MAPKAPK2, METRN, MNAT1, NR1H2, NRIP1, PPIA, PPP2R5A, PYGL, RAB11FIP2, RAC2, RUVBL1,
SH3BP5, SHB, SYNGR3, TCERG1, TMCO1, TMEM258, TPD52L2, VCAN, VIPAS39, XBP1, ZSCAN18, ZSCAN2, ZSCAN5A, ZSWIM1, ZWILCH, ZXDC

Gene set: CPC006 OV7 6H-trichostatin a-10.0
